BHLHA15
Homo sapiens, Harmonizome dataset CM4AI KOLF21J CRISPRi Gene Perturbation Atlas

basic helix-loop-helix family, member a15.  (NCBI Entrez Gene Database, 168620)

Set type: gene perturbation
Association: gene-gene perturbation associations by differential expression of gene A following perturbation of gene B
Measurement: gene expression by RNA-seq

Increased expression (247):
C1QL3, MFAP5, FBXL2, DHRS9, SCN2B, SLCO1C1, DYNAP, PRAP1, NHLRC1, ZNF705B, F5, GATA2, THBD, DCUN1D4, RANBP3L, LGSN, KLF1, ARL5C, PAX9, ITGA10, OR9H1, MC5R, GBX2, ASB15, CFAP276,
NLRP10, RNF227, OR2A7, SLC6A2, OTOF, MS4A4A, SERPINA10, HES7, SLC26A4, TEX13A, SLCO1B3, SPAM1, SIX1, KLRK1, TNFRSF13B, SLC6A3, PCDHA7, SDR9C7, HES5, RIMBP2, GIMAP4, TCAF2, NRROS, CXCL2, TNFRSF9,
MS4A14, OCM2, TREML1, FAM216B, ATOH7, SNAP29, TNFSF13, TLX3, TBX15, SPDYE4, SIRPB1, AFM, GJB3, SIGLEC7, DSG4, PAX8, XCL1, ASB10, BMP5, CIMIP2B, PLN, PAN2, KRT86, C20orf202, TBC1D3B,
SLC2A2, SELL, ZNF705A, LOC107986837, CHIT1, HTRA4, C3AR1, CIMIP2A, PRR20G, C1orf232, H3C3, CLEC20A, H4C13, PRELID3A, TCIM, GBP4, ZNF727, ZNF683, PXDC1, TARM1, CD79B, BBS4, ITK, HTD2, CAPN14,
ACTL10, DNMT3L, FPR1, SLC22A11, MEP1A, MEOX1, MSX2, RBM44, PLB1, SBSN, CELA2A, PIWIL1, TBX3, BHLHA9, AWAT1, NHLRC4, MTMR9, AKAP5, CLEC14A, APOL1, ALAS2, PCDHGB2, SHOX2, CEBPE, HCRT,
KCNS1, SPATA31A1, STK38L, TPSG1, SULT2A1, HS3ST6, KRT15, GLT6D1, PATE2, SLC7A4, EPX, CROCC2, IL12B, ANKRD62, ZMYND12, CYBB, PSG1, AKNAD1, SLC6A13, NPBWR1, ADGRD1, OR5B2, CD28, RGS4, MOB4,
NKX6-2, SERPINB8, PCDHAC2, IL25, SMPD3, PENK, DMRT2, TCP11X2, ISLR, SLC22A24, ART5, EGR4, KCNV1, FGR, ARL13A, ACSBG2, C7orf33, SIDT1, GCM1, RAB7B, LOC102724877, ASCL1, CACNG3, FGF3, FAM81B,
ZC3H11B, NPC1L1, SNAI2, HRG, TWIST1, R3HDML, CEP41, ZC2HC1B, GALP, OR5A1, OR5A2, NLRP6, SLC10A5, IL33, TSKS, CPLX3, ANKRD2, CCDC166, TGM5, LDHC, SLX1A, STEAP4, CHRNB3, BANF2, HES2,
TNFSF4, SLC22A9, SYNPO, GPHN, PSMC1, ZNF780A, PATL2, C19orf25, PLA2G2C, GUF1, PPIL3, FANCF, ZNF70, CALY, FBXL12, BCAT2, ADAMTS6, TMED5, SRRD, CNOT7, RNASEH2B, ERMAP, KHK, NHERF1, NTAN1,
SND1, SLC27A6, TXNL1, PFKM, RANBP1, KLHL13, ASAH2B, TMEM196, RPUSD2, CHMP2B, SERINC2, STAP2, EXO5, PPCS, FER, PLXNB1, SLC4A11, KLK10, PTPN23, RBM34, CA11, PGM2

Decreased expression (101):
- DCAF12L2 (DDB1 and CUL4 associated factor 12 like 2)
- PCDHA9 (protocadherin alpha 9)
- AKAP3 (A-kinase anchoring protein 3)
- SGPP2 (sphingosine-1-phosphate phosphatase 2)
- BRICD5 (BRICHOS domain containing 5)
- ERN2 (endoplasmic reticulum to nucleus signaling 2)
- RNF112 (ring finger protein 112)
- SHISAL2A (shisa like 2A)
- UGT1A8 (UDP glucuronosyltransferase family 1 member A8)
- WASF1 (WASP family member 1)
- LOC114841035 (uncharacterized LOC114841035)
- CYP4F12 (cytochrome P450 family 4 subfamily F member 12)
- ATF3 (activating transcription factor 3)
- VN1R1 (vomeronasal 1 receptor 1)
- MAGED4 (MAGE family member D4)
- LGI1 (leucine rich glioma inactivated 1)
- PTK6 (protein tyrosine kinase 6)
- RHD (Rh blood group D antigen)
- SERTM1 (serine rich and transmembrane domain containing 1)
- HCRTR1 (hypocretin receptor 1)
- TMEM176A (transmembrane protein 176A)
- UBE2L5 (ubiquitin conjugating enzyme E2 L5)
- DUSP29 (dual specificity phosphatase 29)
- RTL5 (retrotransposon Gag like 5)
- ACER2 (alkaline ceramidase 2)
- ATG7 (autophagy related 7)
- SAMD15 (sterile alpha motif domain containing 15)
- CACNG2 (calcium voltage-gated channel auxiliary subunit gamma 2)
- MTSS1 (MTSS I-BAR domain containing 1)
- PIWIL3 (piwi like RNA-mediated gene silencing 3)
- IFIT2 (interferon induced protein with tetratricopeptide repeats 2)
- SYCP2 (synaptonemal complex protein 2)
- LRFN5 (leucine rich repeat and fibronectin type III domain containing 5)
- INPPL1 (inositol polyphosphate phosphatase like 1)
- UCKL1 (uridine-cytidine kinase 1 like 1)
- SLC16A11 (solute carrier family 16 member 11)
- SESN3 (sestrin 3)
- CARD9 (caspase recruitment domain family member 9)
- TRIM21 (tripartite motif containing 21)
- TSLP (thymic stromal lymphopoietin)
- RTBDN (retbindin)
- CNTNAP1 (contactin associated protein 1)
- SMIM17 (small integral membrane protein 17)
- PGR (progesterone receptor)
- TCAP (titin-cap)
- TSPAN11 (tetraspanin 11)
- FOSB (FosB proto-oncogene, AP-1 transcription factor subunit)
- RIPPLY2 (ripply transcriptional repressor 2)
- IFI16 (interferon gamma inducible protein 16)
- NGB (neuroglobin)
- SLC36A2 (solute carrier family 36 member 2)
- TSPAN19 (tetraspanin 19)
- ABHD1 (abhydrolase domain containing 1)
- KANK4 (KN motif and ankyrin repeat domains 4)
- WDR49 (WD repeat domain 49)
- ZNF423 (zinc finger protein 423)
- CCT6B (chaperonin containing TCP1 subunit 6B)
- GPAM (glycerol-3-phosphate acyltransferase, mitochondrial)
- CHAC2 (ChaC glutathione specific gamma-glutamylcyclotransferase 2)
- UFSP1 (UFM1 specific peptidase 1)
- HEATR5B (HEAT repeat containing 5B)
- TMEM14C (transmembrane protein 14C)
- WDR59 (WD repeat domain 59)
- ALDH1L1 (aldehyde dehydrogenase 1 family member L1)
- LRRC3 (leucine rich repeat containing 3)
- APPL2 (adaptor protein, phosphotyrosine interacting with PH domain and leucine zipper 2)
- TOMM34 (translocase of outer mitochondrial membrane 34)
- SIRT4 (sirtuin 4)
- CCNP (cyclin P)
- IQCC (IQ motif containing C)
- PSRC1 (proline and serine rich coiled-coil 1)
- SLC27A1 (solute carrier family 27 member 1)
- CTF1 (cardiotrophin 1)
- SPMIP11 (sperm microtubule inner protein 11)
- INMT (indolethylamine N-methyltransferase)
- RPRML (reprimo like)
- TENT5A (terminal nucleotidyltransferase 5A)
- KCMF1 (potassium channel modulatory factor 1)
- LUC7L2 (LUC7 like 2, pre-mRNA splicing factor)
- PRH1 (proline rich protein HaeIII subfamily 1)
- KCTD11 (potassium channel tetramerization domain containing 11)
- SNX3 (sorting nexin 3)
- SLC9D1 (solute carrier family 9 member D1)
- ATXN7L2 (ataxin 7 like 2)
- PCYOX1 (prenylcysteine oxidase 1)
- GRK2 (G protein-coupled receptor kinase 2)
- ABCC10 (ATP binding cassette subfamily C member 10)
- KLHL9 (kelch like family member 9)
- CCDC9 (coiled-coil domain containing 9)
- GNG4 (G protein subunit gamma 4)
- FYN (FYN proto-oncogene, Src family tyrosine kinase)
- HMGCS1 (3-hydroxy-3-methylglutaryl-CoA synthase 1)
- MEIS3 (Meis homeobox 3)
- TRAFD1 (TRAF-type zinc finger domain containing 1)
- CYB5R3 (cytochrome b5 reductase 3)
- CSF1 (colony stimulating factor 1)
- IL23A (interleukin 23 subunit alpha)
- MYH9 (myosin heavy chain 9)
- TNFRSF8 (TNF receptor superfamily member 8)
- NOP53 (NOP53 ribosome biogenesis factor)
- PNMA1 (PNMA family member 1)
